Organism: Homo sapiens
Source: Enrichr library LINCS L1000 Chem Pert
Set type: genes differentially expressed after treatment with a drug or compound
Resource: https://clue.io/

Up-regulated or higher (63):
- ABCA1 (ATP binding cassette subfamily A member 1)
- ADH5 (alcohol dehydrogenase 5 (class III), chi polypeptide)
- AGPAT2 (1-acylglycerol-3-phosphate O-acyltransferase 2)
- AJAP1 (adherens junctions associated protein 1)
- AKT1 (AKT serine/threonine kinase 1)
- ALDH3A2 (aldehyde dehydrogenase 3 family member A2)
- ALDOB (aldolase, fructose-bisphosphate B)
- AMT (aminomethyltransferase)
- AMZ2 (archaelysin family metallopeptidase 2)
- ANKRD12 (ankyrin repeat domain 12)
- APOE (apolipoprotein E)
- ATAD2 (ATPase family AAA domain containing 2)
- ATP5MJ (ATP synthase membrane subunit j)
- B9D2 (B9 domain containing 2)
- BAG4 (BAG cochaperone 4)
- BNC2 (basonuclin zinc finger protein 2)
- BTN3A3 (butyrophilin subfamily 3 member A3)
- C5 (complement C5)
- CACNA1I (calcium voltage-gated channel subunit alpha1 I)
- CANT1 (calcium activated nucleotidase 1)
- CASKIN2 (CASK interacting protein 2)
- CCR3 (C-C motif chemokine receptor 3)
- CD81 (CD81 molecule)
- CDH15 (cadherin 15)
- CDHR1 (cadherin related family member 1)
- CEP97 (centrosomal protein 97)
- CFH (complement factor H)
- CHIC2 (cysteine rich hydrophobic domain 2)
- CLN3 (CLN3 lysosomal/endosomal transmembrane protein, battenin)
- CUL5 (cullin 5)
- DAXX (death domain associated protein)
- DHRS2 (dehydrogenase/reductase 2)
- DMAC2L (distal membrane arm assembly component 2 like)
- DNAJC4 (DnaJ heat shock protein family (Hsp40) member C4)
- DTL (denticleless E3 ubiquitin protein ligase adapter)
- EDA2R (ectodysplasin A2 receptor)
- EP300 (EP300 lysine acetyltransferase)
- ERC2 (ELKS/RAB6-interacting/CAST family member 2)
- ERGIC3 (ERGIC and golgi 3)
- ERLIN1 (ER lipid raft associated 1)
- GP2 (glycoprotein 2)
- IQGAP1 (IQ motif containing GTPase activating protein 1)
- KDR (kinase insert domain receptor)
- LOXL1 (lysyl oxidase like 1)
- LYRM1 (LYR motif containing 1)
- MBNL2 (muscleblind like splicing regulator 2)
- MYLK (myosin light chain kinase)
- P4HA2 (prolyl 4-hydroxylase subunit alpha 2)
- PLXDC1 (plexin domain containing 1)
- PLXNA1 (plexin A1)
- POLD4 (DNA polymerase delta 4, accessory subunit)
- PTK2B (protein tyrosine kinase 2 beta)
- RPAP1 (RNA polymerase II associated protein 1)
- RPL18 (ribosomal protein L18)
- SIKE1 (suppressor of IKBKE 1)
- SLC22A1 (solute carrier family 22 member 1)
- SLC3A2 (solute carrier family 3 member 2)
- SMC1A (structural maintenance of chromosomes 1A)
- SOD2 (superoxide dismutase 2)
- SPINK2 (serine peptidase inhibitor Kazal type 2)
- SYNGR3 (synaptogyrin 3)
- TFDP1 (transcription factor Dp-1)
- TMEM258 (transmembrane protein 258)

Down-regulated or lower (26):
ADAMTS8, L1TD1, CCKBR, APOOL, ANAPC5, CNOT4, MAPKAPK2, OR10J1, CHMP6, CDH6, CPSF7, TOX4, ARHGAP22, LOX, GAPDH, NUS1P3, IKBKB, COPB2, DPT, RECK, ARHGAP19, CD86, LAMB4, MOCS2, SPTAN1,
SMNDC1

Gene list: CPC008 VCAP 24H-ncgc00182380-01-10.0
